# BRD-K02708799_GSK-1059615_MCF7_3_h_3.33_um

Organism: Homo sapiens
Source: Harmonizome dataset LINCS L1000 CMAP Signatures of Differentially Expressed Genes for Small Molecules
Set type: small molecule perturbation
Association: gene-small molecule associations by differential expression of gene following small molecule perturbation
Measurement: gene expression by L1000 assay

Increased expression (35):
1060P11.3, ACKR3, AKAP12, BASP1, BNIP3L, BPHL, BTG1, CA12, COL4A5, CXCL3, CYFIP2, ETV1, FGFR3, FOS, IGF1R, IGHM, IL7R, LTBP1, MAP7, MYB, NRIP1, PDE10A, PRKAR2B, PTGS1, RBPMS,
RGS2, SH3BGRL, SLC27A2, SLC38A1, SLC39A6, SOX4, TFPI, TSC22D1, TSPAN12, UGCG

Decreased expression (28):
BAZ1A, BEX1, BST2, CD200, CHGB, CNOT2, COL15A1, CRYAB, CTSZ, DKK1, EGR2, ENPP2, GNAS, GOLGA8B, IFITM1, JUN, LAMC1, LMO2, LOC283683, MMP7, MT1X, PLAC8, RRS1, S100A10, SERPINA1,
TNC, XIST, ZEB2
